Silenced gene: PNMA5
Species: Homo sapiens
Database: CM4AI KOLF21J CRISPRi Gene Perturbation Atlas, Harmonizome

Up-regulated genes (236):
ABCA10, ABHD12B, ABHD16B, ADAMTSL5, ADGRG7, AGT, ALOX15, ALX1, ANKRD53, ANKRD7, ANO3, ARHGAP36, ARSF, ATAD2B, AVP, AZGP1, B3GNT3, BAP1, BGN, BRD7, BTBD19, C1orf232, C3orf22, CABP7, CAPN15,
CCL28, CD38, CD8B, CDC42EP2, CDH26, CDRT15L2, CEACAM20, CFAP141, CHKA, CHRDL2, CIDEC, CLEC4C, COLEC11, COXFA4L3, CPLX1, CPSF4L, CSAG1, CSNK2A2IP, CYBB, CYP2E1, DCAF12L2, DCDC2B, DCLRE1B, DDC, DDN,
DEFB134, DLK1, DNAAF6, DNAJB6, DPEP1, DPY19L3, DSG3, EDN2, EPHB4, EPN3, EVPL, EXOC3L1, FADS1, FAIM2, FAM151A, FAM186A, FAM228A, FAM81B, FBXO15, FGF6, FIBIN, FXYD3, GAB2, GART, GATC,
GIPC3, GOLGB1, GPR150, GPR35, GPR75, GPR85, GPRC5D, GSTT4, GTF2A1L, GYS2, H1-6, H2BC3, H2BK1, H2BW1, HAMP, HAND2, HBA2, HGD, HHATL, HLF, HPR, HSPB2, HSPB9, HTR1F, IFIT1B,
IGF2, IGSF21, IL16, IL3, ITGAL, ITGB7, KCNK16, KCNN4, KITLG, KLF1, KLF5, LCT, LDHC, LDLRAD2, LIMD2, LMNTD1, LPO, LRPPRC, LRRD1, LRRK2, LRRTM2, LRTM3, LTK, LY6G6C, LY6L,
MAN2C1, MAP3K14, MAP7, MAPK8IP1, MAS1, MB, MEIKIN, MEOX1, MMD2, MMP12, MUSK, MYF6, MYH1, MYOCOS, NCAPD2, NDST4, NEUROD2, NHS, NIBAN1, NLRP7, NOTUM, NPAP1, NUGGC, OLAH, OPN1SW,
OR13A1, OR51M1, OR5A1, OTP, PADI6, PARP10, PCDH9, PCDHA1, PCDHB9, PCDHGB2, PDE1B, PKDREJ, PLA1A, PLB1, PLK3, PNLIPRP2, PPP1R3C, PPP4R1, PRDM7, PRELP, PRICKLE4, PRKCI, PRR35, PTAR1, PTGDR2,
PTGIR, PTPN20, PXT1, QRFP, RBM12, RBMXL3, RGCC, RHCG, RNF4, ROBO4, RPEL1, RRAD, S100A5, SCN10A, SCN2B, SIGLECL1, SIM2, SLC10A6, SLC12A3, SLC16A1, SLC22A7, SLC23A3, SLC2A7, SLC35B2, SLC6A15,
SLC7A9, SLITRK6, SMCP, SMIM3, SMLR1, SPC25, SPDEF, SPINK4, SPINT4, SPMIP10, STAR, STC1, TACO1, TBX20, TBX21, TCAP, TESPA1, TEX101, TIE1, TLX3, TM4SF19, TMEM86B, TRIM16, TRIM74, TRIML2,
TRMT1L, TTC36, UBE4A, UPK1A, UROS, USP26, VAX2, VTCN1, ZAP70, ZDHHC13, ZNF844
